28d FT
Rattus norvegicus, Enrichr library TG GATES 2020

Set type: genes differentially expressed in rat or human cells and tissues after a compound
Resource: https://toxico.nibiohn.go.jp/english/

Genes (543):
Abcc2, Abcc3, Abcc6, Abcc9, Abcg5, Abhd2, Abhd4, Abhd5, Acat2, Dap, Acot4, Acsm3, Acss2, Adamts1, Adgre1, Adgrf5, Adh1c, Adora2b, Adrm1, Afg3l2, Agmo, Agxt2, Ahsa1, Aif1, Aifm2,
Aimp1, Aimp2, Ak4, Akr1b15, Akr1b7, Akr1c1, Akr1c14, Akr1c3l1, Akr7a3, Aldh1a1, Aldh1a7, Aldoa, AMD2, Angptl4, Ano7, Anpep, Anxa3, Anxa7, Ap1s2, Apex1, Aplnr, Apoa4, Apol7a, Apom, Apon,
Aqp11, Aqp7, Por, Arhgap12, Arhgap6, Arhgef28, Arhgef3, Arl6, Arpp19, Asns, Atad3a, Atf5, Atp11a, Atp5if1, Atp6v1g1, Atp8a1, Atxn7l1, B2m, Basp1, Bche, Bdh1, Bdh2, Bhlhe40, Bmf, Bptf,
Brms1l, Bst2, Bud23, Ca2, Ca3, Ca8, Cacybp, Cadm1, Caprin1, Cavin3, Ccdc85c, Ccl5, Ccnb1, Ccng1, Cct6a, Cd14, Cd200, Cdc50b, Cemip, Cemip2, Cep76, Cfd, Cfhr4, Chek1, Chmp4c,
Chordc1, Chsy1, Cimap1b, Cirbp, Cited2, Cldn25, Clec14a, Cmss1, Cmtm6, Comtd1, Cpt1a, Cpt2, Creg1, Crem, Crot, Cryab, Crybg2, Cryl1, Crym, Csf1r, Csrp1, Csrp2, Ctdspl2, Ctf1, Ctla2a,
Ctps1, Cux2, Cxcl12, Cxcl13, Cxxc1, Cyb5b, Cyfip2, Cyp1a1, Cyp1a2, Cyp26a1, Cyp26b1, Cyp2a2, Cyp2d3, Cyp2d4, Cyp2j4, Cyp3a18, Cyp3a9, Cyp7a1, Cystm1, Dab1, Dapk2, Dhcr7, Dimt1, Dlgap1, Dnph1,
Dph5, Dpy19l3, Dtx4, Duoxa1, Dusp1, Dusp6, Eef1akmt2, Eef1e1, Egln3, Ehbp1, Eif1a, Eif1ax, EIF3J1, Eif4ebp3, Elovl6, Eml4, Enc1, Entpd5, Epcam, Ephx1, Eri2, Errfi1, Esrrg, Ethe1, Extl1,
Faap20, Fabp5, Fabp7, Fam111a, Fam117a, Fam117b, Fam13c, Fam89a, Fbxl17l1, Fcna, Fdft1, Fdps, Fdx2, Fggy, Fgl1, Fgl2, Fkbp8, Flad1, Flii, Fmo1, Foxh1, Foxn3, Foxo3, Fyb1, Fzd1,
Gaa, Gckr, Gclc, Gclm, Ggt1, Ggt5, Glrx2, Glyatl2, GM20498, Gna12, Gnai3, Gnb5, Gpam, Gpld1, Gramd2b, Grin2c, Gsr, Gsta3, Gsta4, Gstm4, Gstm7, Gstp1, Gstt3, Gtf2h1, Gucy1b2,
Gulo, H1f0, Hacd3, Hacl1, Hao2, Hdac2, Hebp2, Hexim1, Hibch, Hmgcr, Hprt1, Hsd11b1, Hsd17b2, Hsd17b6, Hsp90ab1, Hspa1a, Hspb8, Hsph1, Htatip2, Hyal3, Icoslg, Id4, Ier2, Ifi27l2a, Igfbp3,
Inhba, Inhbc, Inmt, Ipmk, Ipo11, Itgae, Itgal, Itih1, Jmjd1c, Kat2b, Kbtbd2, Kdm7a, Kiaa0040, Kiaa1671, Klf10, Klf12, Krt18, Krt87, Kxd1, Kynu, L3hypdh, Lect2, Lgals3, Lgsn, Lifr,
Lima1, Lin7a, LOC102550824, LOC102554026, LOC501038, Lox, Lrat, Lratd2, Lrp1, Lrp5, Lrrc51, Lrtm2, Ltc4s, Lysmd2, Mab21l3, Maf1, Mcrip2, Mdfic, Mdm2, Me1, Meox2, Mgat4b, Mgst2, Mif, Mkrn1,
Mlec, Mlh1, Mmp15, Mpeg1, Mreg, Mri1, Mrpl24, Mrpl49, Mrps18b, Ms4a6a, Msi2, Mup4l1, MUP8, Mybl1, Mylk, N4bp2, Nampt, Ndufaf4, Nectin3, Nfib, Nim1k, Nipal2, Nol3, Nox4, Npas2,
Nqo1, Nr3c1, Nrbp2, Nrep, Nrg1, NUDT10, Nup43, Nupr1, Oaf, Obp3, Odc1, Onecut2, Or7d11b-ps1, Omd, Orm1, Osbpl1a, Osbpl8, P2rx4, Pacsin2, Paqr7, Paqr9, Pctp, Pdgfrb, Pdhx, Perp, PGAME1,
Pgp, Phf6, Phgdh, Pi4k2b, Pik3c2g, Pkib, Pklr, Pla2g12a, Pld1, Pld4, Plekhb1, Plin3, Plpp3, Pmm1, Pno1, Polr1b, Polr1e, Polr3g, Popdc2, Poteml2, Ppcs, Ppfibp1, Ppil3, Ppl, Ppp1r3b,
Ppp2ca, Ppp2r1b, Ppp2r5e, Prcp, Prkab1, Prlr, Prune2, Psat1, Psma1, Psma2, Psma4, Psma5, Psma6, Psmb3, Psmb5, Psmc2, Psmc3, Psmc4, Psmd13, Psmd14, Psmd5, Ptgis, Pth1r, Ptprf, Ptprm,
Ptprs, R3hdm2, Rangap1, Rangrf, Rasgef1b, Rb1, Rbm48, Rcan2, Rdh5, Reep6, Rexo2, Rgs3, Rhbdf1, Rnase4, Rnasel, Rogdi, Rprm, Rt1-ec2, Rtn4ip1, Rtn4rl1, S1pr2, Sall1, Sat2, Scn1b, Sdr42e1,
Sds, Sec14l2, Selenbp1, Selenow, Serinc5, Serpina3m, Serpina7, Setd4, Sez6, Sgk1, Siral2, Slc13a3, Slc13a4, Slc17a1, Slc17a3, Slc22a30, Slc22a7, Slc25a23, Slc25a48, Slc26a1, Slc30a10, Slc35e3, Slc43a1, Slc46a1, Slc48a1,
Slc66a3, Slc6a6, Slc7a5, Slco1a4, Slco1a6, Smim22, Smpdl3b, Smyd2, Snap29, Snrpa1, Snx10, Snx14, Socs2, Sorl1, Sos2, Spc24, Spin2b, Spink1, Sppl2a, Spsb4, Sqle, Srsf9, Srxn1, St13, St6galnac4,
Stac3, Stambpl1, Stip1, Sult1c2a, Sult1c3, Sult2a6, Synj2, Tardbp, Tbrg4, TCPM1, Tent4a, Tet3, Tfrc, Tgm1, Thnsl1, Thop1, Thumpd1, Timm21, Tinf2, Tkfc, Tm2d3, Tm7sf2, Tmem41a, Tmem97, Tnfsf13,
Tomm70, Tp53inp2, Tpst1, Trim2, Trim24, Trit1, Tsc22d1, Tsr1, Tubb4b, Tusc3, Txnrd1, Ubxn2a, Ufd1, Ugdh, Ugt2a1, Ugt2b1, Ugt2b34l1, Ugt2b7, Unkl, Usp10, Usp14, Usp20, Utp25, Vps37b, Wdr12,
Wdtc1, Wfdc21, Wwc3, Xbp1, Xpo1, Xrcc6, Yars2, Ybx3, Ypel3, Zbtb20, Zc3h15, Zdhhc2, Zdhhc23, Zeb2, Zfand2a, Zfp958l1, Zwint
